Organism: Homo sapiens
Source: Enrichr library LINCS L1000 Chem Pert Consensus Sigs
Set type: genes differentially expressed after treatment with a drug or compound
Resource: https://maayanlab.cloud/sigcom-lincs/#/Download

Up-regulated or higher (242):
ABCC5, ACOT7, ACOX1, ACSL5, ADAM12, ADD3, AKR7A2, AKT3, ALDH5A1, ALG5, AMIGO2, ANXA1, ANXA10, AOC1, APRT, ASCL1, ASXL2, ATP5PF, ATXN7L3B, BAG5, BANK1, BCHE, BEX3, BEX4, BGN,
C1S, CA2, CAD, CALB1, CANT1, CCL2, CD1E, CD200, CD4, CDA, CDC20, CDC42EP3, CDH1, CDK4, CDKN2A, CDKN2C, CEACAM5, CEMIP, CHP1, CHRNA3, CHST2, CLEC11A, CNPY3, COASY, COG2,
COL10A1, COL6A1, COLEC11, COPS2, COX5B, CPE, CPT1A, CRBN, CRIP1, CRISP3, CSRP2, CST1, CSTF2T, CXCL11, CXCL14, CYCS, CYP26A1, CYP27B1, CYP4A11, DACT1, DAZAP2, DCXR, DDT, DENND2D, DKK1,
DNAJA3, DPYSL3, DYNLRB1, EAPP, EIF2S3, EIF3K, EIF5A, ELANE, EMX2, EPYC, ESRP1, EXPH5, FARSA, FGL2, FMOD, FXYD3, FYB1, GALNT12, GANAB, GCH1, GGH, GGPS1, GLRX5, GNAS, GPATCH8,
GREM1, GUK1, HMBS, HMGN5, HNRNPL, HOXB2, HOXB5, HOXB6, HOXB7, HSD11B2, HSD17B11, HTRA1, ICA1, ID1, ID3, IFRD2, ING3, IRF8, IRS2, ISL1, ITGB1BP1, JAM3, KCNN4, KDM5D, KLF5,
KRT10, KRT18, KRT19, KRT8, LDHB, LEF1, LGALS9, LMNB1, MAGEA12, MAGEA3, MAGEA6, MAL, MED1, METTL1, MICAL2, MME, MMP12, MMP9, MPPED2, MRPL15, MRPL42, MRPL57, MRPS16, MRPS30, MSLN,
MYH10, MYLK, NREP, OAT, ODC1, OGDHL, OSBPL3, PBLD, PCCA, PCK1, PCK2, PER2, PFKL, PIGK, PLBD1, PODXL, POSTN, PPFIBP2, PREPL, PRKD3, PRR13, PRUNE2, PSMF1, PTPRO, PTX3,
PUS3, PVALB, PWP1, QDPR, QPCT, RAB4A, RBM34, RCAN1, RCHY1, REXO2, RGS4, RHOBTB3, RNASE2, RPL36AL, RPS4Y1, RRP8, RRS1, RXYLT1, SAMHD1, SCAND1, SCG5, SCNN1A, SELL, SEMA5A, SERPINI1,
SFRP4, SH3YL1, SIDT2, SLC20A1, SLC26A2, SLC2A1, SLC4A4, SLC7A7, SNAI2, SORL1, SPINT2, SPRY2, SRPRB, SULF1, SUPT20H, TCEAL9, TERF1, THY1, TLR4, TMT1A, TNFAIP2, TNS3, TOB1, TOMM20, TOMM22,
TP53I3, TRA2A, TRIB2, TRMT13, TSPAN5, TSPAN8, UBA6, UTP3, WDR43, WDR7, WT1, XPO7, ZBED5, ZFAND1, ZFPM2, ZNF264, ZNF586

Down-regulated or lower (247):
COCH, FYCO1, KRT15, DUSP5, TCAP, MAPKAPK2, CXCL5, SMURF1, TGFBR2, ADAMTS1, LRRN3, MYOT, AFP, ATP2A1, CKM, IL33R, PDLIM5, MARK4, TNNI1, CD55, PERP, IFNGR1, IER5, BIN1, GGT1,
DHCR24, NELL2, STK26, CITED2, KLK5, SLN, CHRDL1, CPA3, MMP10, TIAM1, APOD, PLCB1, GLS, MAN1A1, CES1, C2CD5, SRPX, TNC, COL4A5, PLIN3, NXN, RYR1, MET, CRYAB, LGALS3,
RTN2, HMGCS1, TMEM243, DMD, CAVIN2, CLEC2B, KRT7, TPSB2, CLCA2, MYOM1, SETBP1, APOB, SGCG, CLIC3, EFEMP1, CDC42EP4, RNASE1, YME1L1, CX3CL1, PALMD, SELENOP, ACTA1, AMPD1, PCNA, TPSAB1,
ELP1, TM4SF1, ACSL4, GLRX, CAP2, TTN, AKR1C2, FXYD1, HSPA6, S100A9, AKR1C3, MAMLD1, MPZL2, ARMCX2, WWTR1, MTUS1, TPD52L1, RGS13, AREG, GRIA2, WNT5A, MYO5A, ADCY2, KAZN, MB,
RBPMS, ANO3, LMO3, ADH1B, ACTN2, ENAH, DNAJB1, SIRT3, PPL, XCL1, GOLGA8A, MYH7, SMPX, AMDHD2, C1QB, HLF, TPM3, AHSG, JAK1, SNRNP70, SLPI, UBAP2, LPCAT1, ADAM9, PDE8B,
CYP1B1, SLAMF1, ME1, RORA, TNNI2, LITAF, STOM, MS4A1, ARHGDIB, CSRP3, TPM2, RBFOX1, KRT5, AK1, MYBPC1, MKNK1, MYBPC2, SCGB2A2, PLA2G2A, PGC, SMARCD3, OSMR, TP63, DPP4, PAK1,
TACSTD2, DES, ANPEP, CAMK2N1, CRIM1, CRK, DST, CD151, BAG2, MYO1B, TRIP6, CYP51A1, LGR4, ZBTB16, CASQ2, CD74, MYOZ1, AGT, MYOZ2, SCGB1A1, SRC, CLU, CA3, CCL20, PPP2R5E,
HIP1R, TBC1D9, F2RL1, MAPT, OGFRL1, MYL1, AQP4, HSPB7, CAV1, SLC24A3, EPHX1, ATP1A2, HSPB6, SIK1, NR0B1, EPS8, CXCL6, PPP1R1A, SVIL, PLK2, CREB3L2, ITGB6, IGFBP6, ITM2A, RAB11FIP1,
ARPP19, CLEC3B, TPM4, CHMP4A, OLFM1, PRKAR1A, TNNC2, TNNT1, EFHD1, MBOAT7, ATP2A2, PYGM, OSR2, GPR137B, RAB38, GPC3, SOX9, NES, MYL2, CAV2, CASP7, KLHL41, TNNT3, MAPK1IP1L, GRB14,
BID, CSRP1, FGG, CAMK1, SCEL, NUP85, SERPINB2, AKR1B10, AKR1C1, APOBEC2, SERPINA3, MYH2, TNNC1, PFKFB3, KRT17, SYNM, DAPK1, C1QA, FHL1, GPD1L, LDB3, EPN2

Gene set: RS-79948
